# Azithromycin-225 mg/kg in Water-Rat-Kidney-1d

Organism: Rattus norvegicus
Source: Enrichr library DrugMatrix
Set type: genes differentially expressed in rat or human cells and tissues after a compound
Resource: https://ntp.niehs.nih.gov/drugmatrix/

Up-regulated or higher (320):
Abcf1, Abhd14a, Abhd14b, Acaa1b, Acadl, Acads, Acadvl, Acox1, Acp5, Acy1, Adam15, Adh1c, Agpat1, Agxt2, Ak3, Akr1a1, Akr1b1, Akr7a3, Alad, Alas2, Amfr, Anapc2, Anapc5, Anxa5, Ap2m1,
Aph1a, Apoe, Arid2, Arl2bp, Aspg, Atp13a1, Atp1b1, Atp5mc2, Atp6ap2, Atp6v1c1, Bag6, Bckdhb, Bckdk, Bex3, Bri3, Bsg, Btbd2, C13h1orf115, Calm3, Camk2n1, Cavin3, Cbs, Cbx6, Ccr5, Cd63,
Cd74, Cdhr5, Cdipt, Ces1c, Chd3, Chst10, Ciapin1, Cisd3, Clcnka, Cltrn, Cmtr1, Cnpy3, Coa5, Col18a1, Comt, Copb2, Copg1, Copz1, Cotl1, Cox5a, Crat, Crtap, Cryab, Csad, Csrp1,
Ctbp1, Ctdsp1, Cuta, Cux1-ps1, Cx3cl1, Cxcl12, Cyb561, Cyp2e1, Cyp4a8, Dao, Dek, Dhrs1, Dio1, Dmgdh, Dpp4, Dpp7, Dus1l, Dusp3, Echs1, Eef2, Egf, Eif3g, Eif4g2, Emc3, Entpd4,
Epcam, Ephx1, Erp29, Espn, Etnk1, Ezr, Fahd1, Fam20c, Farp2, Fbp1, Fbxw5, Fmo1, Folr1, Fth1, Furin, Galnt11, Gars1, Glb1, Gldc, Glmp, Gnb1, Gng13, Gpx3, Grn, Gss,
Gsta2, Gstp1, Gstt3, Guk1, Haao, Hexa, Hk1, Hpn, Hspa4, Hspa5, Ibsp, Idh3g, Igfbp5, Ip6k1, Isyna1, Itpa, Kdelr1, Khk, Kiaa1191, Klc4, Pnp, Lamp1, Lamtor1, Ldha, Ldhb,
Lgals3bp, Lrp2, Lrpap1, Lzts2, Mag, Man2c1, Manbal, Map2k5, Mapk8ip1, Mbd3, Med25, Mesd, Mgat4b, Mgll, Miga2, Mpp1, Mpst, Mrfap1, Mtarc2, Nap1l4, Napa, Nat8f3, Ndufb10, Ndufs7, Nedd4,
Nherf1, Nit1, Nomo1, Nop53, Npc2, Nudt16l1, Odc1, Oplah, Orm1, Osgin1, Ostf1, Oxa1l, Pah, Pbld1, Pccb, Pck1, Pdia3, Pgam1, Pgk1, Phldb1, Pip5k1c, Pitpnb, Pklr, Plau, Plcg1,
Plec, Pmm2, Pnpla2, Ppp1cc, Ppp1r18, Ppp2ca, Ppp2r1b, Prdx2, Prodh2, Prpf6, Prph, Prss8, Psmb3, Psmc1, Psmc4, Psmd2, Psmd3, Psmd4, Psmg1, PTHR1, Pts, Pttg1ip, Puf60, Pxmp4, Rab11fip5,
Rack1, Rbpms2, RGD1561181, Rhbdf1, Rhcg, Rhog, Rnf10, Rnpep, Rpl10, Rpl10a, Rpl12, Rps15, RT1-Da, Sae1, Samm50, Scamp2, Sec31a, Selenbp1, Septin4, Serp1, Serping1, Sert1, Sgta, Slc17a5, Slc19a1,
Slc22a1, Slc22a12, Slc22a18, Slc22a2, Slc25a10, Slc25a3, Slc2a5, Slc37a4, Slc3a1, Slc48a1, Slc6a18, Slc6a8, Slc7a12, Slc7a7, Slpi, Smad5, Smpd1, Snw1, Sod1, Sparc, Spp2, Sptbn1, Srrm2, Srsf5, Stmn1,
Sumo3, Swi5, Taldo1, Tatdn2, Tceal9, Tff3, Tgm2, Thnsl2, Timm17a, Tle5, Tln1, Tmem51, Tmlhe, Tnfsf12, Tnpo3, Tns1, Tollip, Tprg1l, Tpsb2, Tpt1, Trappc6a, Trim28, Tsc22d1, Tst, Tubb4b,
Txndc15, Uap1l1, Ube2z, Ubqln4, Ubr4, Unc45a, Uso1, Usp2, Usp3, Usp5, Vdac2, Vim, Vps9d1, Wbp2, Wsb2, Xpo7, Xylb, Ybx3, Ywhag, Zfp219

Down-regulated or lower (280):
Pop5, Rps17, Tmem50a, Aspa, Ankrd13c, Lamtor2, Psat1, Atp5f1a, Cdc50a, Ssr2, Tagln, Arl8b, Top1, Sostdc1, Aldh6a1, Stt3b, Bcap31, Chmp5, Rpl6, Echdc2, Ctsh, Ran, Tspan12, Anpep, Kgd4,
Ppp1cb, Hadhb, Fndc3a, Canx, Vdac3, Skic8, Tmed7, Uqcc2, Acat1, Snrpb, Nptxr, Pth, Mmp2, Tnc, Pgcka1, Nme2, Erlin1, Rpl35a, Umod, Cdh1, Rps8, Serf2, Gpx8, Ankrd10, Ca2,
Sdhb, Babam2, Psma6, Hif1a, Ncbp1, Atp5f1d, Gadd45a, Ltap1, Popdc2, Cmbl, Ppp1r36, Arf4, Nrep, Adora3, Tyrobp, Txn1, Atp5mc3, Ndufs6, Pdcd2, Dcn, Ugdh, Tacr1, Psmb7, Lypla1, Polr2f,
Derl1, Tagln2, C10h5orf15, Mcrip2, Rps20, Scoc, Clta, Selenop, S100a4, Tsc22d4, Timm23, Ndfip1, Rfk, Pfdn5, Fmc1, Lactb2, Rnf128, Adi1, Gdi2, Mpc1, Defb1, Sorbs1, Mrps7, Hprt1, Rab5if,
Fundc1, Id2, Sephs2, Trappc13, Lage3, Mrpl53, Park7, Chd1l, Glyatl2, Slc30a9, Rida, Pcbp1, Ndufv2, Rpsa, Rbp1, Srsf11, Xpo1, Hmgb1, Pnrc1, Hspa8, Timm13, Lyz2, Cnn3, Cpt1a, Mxd4,
Gbe1, Kcna2, Ndufb11, Rpl32, Selenow, Calm2, Luc7l2, Marcks, Atp6v1f, Ubl3, Mccc1, Hspe1, Nfe2l2, Tgoln2, Ndufa5, Brk1, Gchfr, Tarbp2, Rpp14, Plpbp, Tmem256, Uqcrc2, Mrpl41, Wls, Cdc42,
Nt5e, Nlgn2, Ddx6, Zfp644, Dnaja2, Mrps5, Hnmt, Atp5mf, Pacsin2, Eif4e, Snx2, Tspan3, Tsen34, Ndufb8, Cept1, Sub1, Decr1, Pabir1, Cox14, Arl6, Vps29, Anxa1, LOC690109, Sdcbp, Vegfa,
Mrpl43, Hao2, Tceal8, Chpt1, Eif5, Txnip, Rps10, Rnf130, Atp5mc1, Glul, Hmga2, Ermp1, Ube2b, Calml4, Pecr, Tmem11, Dram2, Irf2bpl, Cpq, Tfam, Rps19, Retsat, Yipf1, Hdip1, Slco1a1,
Gspt1, Nit2, Cops9, Atp6v0b, Ptcd3, Glod5, Psph, HIAT1, Tuba1b, Tbca, Cxxc5, Hnrnpm, Pdcd6ip, Timm8a1, Uba2, Banf1, Prdx1, Atp5f1c, Dusp7, Col4a5, Cpeb4, Mrps33, Mgp, Grpel1, Ciao2b,
Rbbp7, Chchd3, Trim35, Hadh, Cul3, Med1, Pacc1, Uqcrh, Son, Psmb4, Timm10, Bkgd, Ywhah, LOC494529, Cmpk1, Selenoh, Mrpl32, Rps11, Dstn, Washc3, Mrps25, S100a16, Scn4a, Inhbe, Hrg,
Cct2, Ciao2a, Vps51, Rbis, Zc3h15-ps3, Snrnp27, Marchf6, Selenof, Mtx2, Cisd1, Cnot7, Ndufs2, Mrps23, Cstb, Fxyd2, Lyplal1, Mrpl16, Rnf5, Zfp36l1, Churc1, Krcc1, Apcs, LOC103690178, Rhoc, Pcca,
Cox7b, Auh, Aadat, Ctsf, Acsm2
